Organism: Homo sapiens
Source: CM4AI KOLF21J CRISPRi Gene Perturbation Atlas, Harmonizome

Up-regulated genes (256):
ACKR2, ACRBP, AGR2, AIMP2, AKR1C8, AMBP, AMN, ANGPTL8, ARSI, ART4, ASCC2, ATP9B, B3GNT6, BDKRB1, BEND2, BNC1, C1QL2, CA14, CA9, CACNG3, CALHM5, CAMK2A, CCDC184, CCDC190, CD2AP,
CD300LF, CD69, CFI, CIST1, CLDN15, CLDN5, CNBD2, CNTN6, CNTNAP3C, COL19A1, CORT, COX5B, CPNE3, CRHBP, CRYBB2, CSMD3, CTXN2, CYP2F1, DBX2, DDX43, DDX47, DDX53, DEFB124, DHH, DNAJC19,
DPH5, DYNC2I1, EEF1A1, ELAVL4, EMP1, ENPP3, ENTHD1, ERAS, ESYT2, FAF1, FAM209A, FETUB, FGD2, FTCDNL1, GABRD, GAS7, GBP4, GFI1B, GJA3, GPR107, GPR143, GPR68, GRAMD2B, GRAPL, GRIA2,
GSC, GTF3A, GZMM, HAS1, HCRTR1, HERC4, HIGD1A, HOXB1, HSF4, IDI2, IFNGR1, IRS1, ISLR, ITPRID1, KCNE1, KCNJ9, KCNK6, KHDC1L, KIRREL2, KLHL1, LAMP3, LARP1, LDHAL6A, LHX5, LMAN1L,
LMOD3, LOC124909439, LPL, LRATD2, LRRC32, LST1, LTBP2, MAB21L2, MAJIN, MAN2A1, MARCHF3, MARVELD3, MBLAC1, MORC1, MPIG6B, MTA1, MTHFSD, MUC20, MYH1, MYO16, MYO1A, NAT1, NCAPG2, NCR3, NETO1,
NIP7, NPR3, NSUN5, NUTM2A, OAS2, OLFM4, OLFML1, OR10A4, OR2C1, OR51M1, OR52E4, OR52P1, OTOA, PALS2, PARG, PASD1, PCDHA8, PDF, PDIA2, PEX2, PHF24, PHGDH, PI16, PIP4P2, PLA1A,
PLA2G5, POSTN, PRIM2, PRKAR1B, PRR4, PRRT1B, PRSS21, PTPN18, PYHIN1, PZP, RAMP3, RDM1, RENBP, RGL4, RGPD2, RHOXF2, RIPPLY2, RNASEL, RNF224, ROPN1, RPL13, RPL18A, RPL28, RPL36A, RPL5,
RPL9, RPLP0, RPS10, RPS12, RPS13, RPS15A, RPS19, RPS23, RPSA, SAPCD2, SASS6, SCPPPQ1, SDR16C5, SEMA3G, SENP2, SERPIND1, SHISA8, SIGLECL1, SKOR2, SLC25A34, SLC25A37, SLC25A6, SLC28A2, SLC35E2B, SLC35E3,
SLC47A2, SLC4A8, SLF2, SMIM31, SMIM5, SOAT2, SP100, SPAG8, SPATA46, SPATA6L, SPMIP10, SPO11, SRGN, SSMEM1, ST18, ST8SIA4, STMND1, STX1A, STYXL2, SYT8, TAS2R1, TBX20, TEP1, TF, TFCP2L1,
TIPE1, TLR9, TMEM132E, TMEM178A, TMEM64, TMPRSS5, TNFRSF19, TNNI2, TNR, TP53INP1, TRMT112, TRMT61A, TRPM2, TSC22D2, TTLL13, TUBA3D, UBA52, UGP2, UNC45B, UNC5C, UTP11, VHL, WARS2, WDR87, ZC2HC1B,
ZC3H13, ZCCHC12, ZDHHC1, ZNF107, ZNF219, ZNF473

Silenced gene: MRPL30
